Organism: Homo sapiens
Source: Enrichr library L1000 Kinase and GPCR Perturbations
Set type: genes differentially expressed after knockdown, knockout, mutation or overexpression of the named gene
Resource: https://clue.io/

Up-regulated or higher (300):
AAMDC, ABCB8, ABCC10, ABCC5, ABCD2, ABHD6, ACKR5, ACOT11, ACOT13, ADAM15, ADAMTS6, ADD2, ADH1C, ADRA1A, AGTR2, AKIRIN2-AS1, ALG12, AMELY, ANKMY1, ANO10, AOC4P, APBB2, APOBEC3F, APOC3, ARHGAP1,
ARHGAP22, ARHGEF28, ARHGEF7, ARMC9, ARNT, ARSD, ASIC3, ASMTL-AS1, ATXN8OS, AVPR1A, AVPR2, AZGP1P1, B3GALT1, B3GALT5, B4GALT7, BAIAP2L2, BBS9, BTF3, BTN2A2, BTN2A3P, BTRC, C5AR2, CA5A, CALML3, CBLB,
CCDC33, CD3G, CDH8, CDKN1B, CHRNB3, CHRNE, CHST5, CLDN5, CLUL1, CNKSR2, COL4A1, CPLX2, CRYBA1, CRYBA4, CTNNA3, CTNNBIP1, CTNS, CXCR1, CYP2C8, DDX49, DIAPH2-AS1, DKFZP434C153, DLGAP2, DNAJC11, DNASE1L3,
EBNA1BP2, EFR3B, EPB41L4A-DT, EPHA3, ERN1, ERN2, EVI5, EXD3, F10, FAM13C, FAM174B, FAM32A, FBXL8, FCN2, FES, FGF21, FGF22, FIG4, FLCN, FLJ20712, FSTL4, GABRB2, GARNL3, GCGR, GDPD2,
GK, GMPPA, GNL2, GOSR2, GPATCH8, GPR22, GPX5, GRB10, GRIN2A, GRIP1, GSTA1, GTF3C2, GUCA1A, GUCY1B2, GUCY2C, H6PD, HACL2, HCRTR1, HDAC5, HDGFL3, HDLBP, HEMK1, HES2, HLA-E, HMGXB3,
HR44, HTRA2, IBTK, IFNA14, IFNA2, IFT27, IGF2R, IGFBP3, IMPACT, INPP5B, INSL6, IQCK, IRX4, KCNA4, KCNK10, KLHDC2, KLHL36, KRTAP4-7, LINC01587, LIPA, LOC157562, LOC257152, LRP3, LUZP4, LY6G6C,
MAGEB4, MAGI1, MANBA, MC2R, MCF2L2, MEF2A, MMP1, MMP16, MPC2, MROH9, MTNR1A, MTUS2, MYG1, MYH15, MYLK, N4BP3, NAA11, NADK, NAIP, NCLN, NCR1, NCSTN, NEK3, NMBR, NR2F6,
NRBF2, NXPH4, NYX, OCLM, OR10C1, OR12D3, OR1F2P, OR2H2, OR3A3, OR52A1, OR6A2, OR7A17, OR7C1, OR7C2, P2RX5, PACRG, PAX1, PCSK6, PDAP1, PDE6A, PDE8B, PDX1, PLA2R1, PLAAT2, PLCH1,
PLCL2, POT1, PRRX2, PSD4, PSG11, PSMD4, PTGDR, PVALB, RAD21L1, RAP1GAP, RAPGEF4, RDH8, REG1CP, RER1, RGS6, RHD, RHPN1-AS1, RNF17, RPL28, RPL7, RPS14P3, RPS28, RPS6KA2, RPS6KA6, SCN8A,
SELENBP1, SEMA4F, SEMA4G, SH3GL1, SLC16A8, SLC17A7, SLC18A1, SLC22A1, SLC24A1, SLC25A30, SLC2A10, SLC2A11, SLC38A10, SLC38A6, SLC5A4, SLC6A2, SLC7A4, SLTM, SMIM2, SOX21, SP3P, SSTR3, SSX7, ST8SIA2, STAP1,
STOML1, STXBP5L, SUGP1, SULT2A1, SYN2, SYNPO2L, TAAR2, TAAR3P, TAF6L, TAS2R16, TAS2R7, TAS2R9, TAT, TBXA2R, TCP11, TDRD12, TECTA, TF, TFCP2, TFCP2L1, THG1L, TLN2, TMEM231, TMOD2, TNKS,
TNXB, TRD, TRIM46, TRIP11, TRPC5, TTC9, UBAC1, ULBP1, ULK4, UTP14A, VENTXP1, WNT6, XPNPEP2, XYLB, YIPF2, ZC3H7B, ZNF155, ZNF235, ZNF287, ZNF446, ZNF544, ZNF571, ZNF816, ZP2, ZSCAN5A

Down-regulated or lower (300):
CNDP2, DPF2, GRM1, GRN, KCNJ10, ADAM7, NABP1, GNAL, GMEB2, RPN1, HPCAL4, SUMO2, SUZ12, ESS2, NUP85, TK1, POLR2D, RAB7A, BCL7C, NECTIN1, RWDD1, RPSA, PXMP2, RPS15A, YIF1B,
CCDC70, NPHP1, SLC25A46, JPT2, CEBPB, CFL1, SPTAN1, MFF, DSCC1, FAM182B, PPIP5K2, NPDC1, KCNB2, HROB, RERE, PHKG1, H3-4, THNSL1, ROM1, RUNX2, PSMC3IP, EP300, MARCKSL1, HSPA14, SLC22A6,
MBOAT7, OIP5, SCRIB, POLG, ECE2, SLC8A1, GRM7, RPS3A, MEGF9, GATA2, SAP30L, NSDHL, CSNK1E, EMX1, TAOK2, PRPS1L1, ACOX1, ETNK1, PLAGL2, SP140, RASAL2, QPCTL, POPDC2, SIK3, BRCA1,
IL5RA, ATF6, KIF2C, ZNF174, ONECUT2, RNPS1, CCNT1, KPLCE, DDX10, SLC19A4P, NF1, PCDHGA1, RPP38, NPHS1, DAPK1, ELK4, GRIK4, SLC34A1, CLSTN1, ADPRH, HNF1B, RPS19, SMARCC2, MBL1P, AGBL5,
NEUROD4, B3GNT4, DYNLT3, RGCC, AQP2, FOXD2, TAOK3, EFCAB11, SMC4, MECP2, THAP11, APBA2, CCDC87, CTNND2, E2F1, TEX261, JMJD6, TOP3A, FIRRM, ICE2, AFG2B, RBM34, METTL13, ICMT, MRTFA,
GNL3LP1, PCSK7, KPNA1, IFNA10, CHRNB2, RAB14, PRODH2, GNPTAB, NEU2, PRND, SPAG1, SNRNP27, NKX2-8, RPL23A, H3-3B, CST2, DAO, MYO7B, DOCK5, PKP4, PLSCR4, KRTAP5-9, ATXN7L3B, RPL41, CCKAR,
PSMD12, FOXP3, SNRPC, CRYGC, SIRT5, USP14, CIITA, LRRFIP2, PGGT1B, USP9X, FEN1, DDX28, SLC35E3, ZDHHC6, PPP2R2D, GPR107, CRYGA, CCNP, PIKFYVE, AGAP2, RPL7A, ALDH5A1, SBSPON, WIPF1, PDK4,
ATXN7L1, PIK3R4, PSMD11, IVL, MORC1, ADCY10, WNT3, HIC1, CASR, KMT5A, RPL37, SSB, TOB2, RAD51D, DRP2, NPAT, DUSP3, INTS7, RPS23, MAP3K1, GAPDH, CELF1, RPL30, IER3, STUB1,
RPS24, ZNF442, TIMP3, NUP93, ERBB2, CDC45, NUP188, NUP205, ZBTB33, CLSTN3, XRCC6, ASPM, OSGIN2, RPS18, CYB5B, DNMT3L, SPOUT1, FTH1P5, SDC1, SPR, CDC50A, KLHL23, CALCR, SLC35F2, ZNF440,
WDR47, TRAIP, OPRPN, SORCS3, GGPS1, ADGRE5, TEX13B, MERTK, CXCL2, PIWIL2, PCDHB1, S100A6, PTPN1, POGLUT1, MYOZ1, ZNF696, RPS10, ALLC, N4BP2L2, HDAC3, EHMT1, CENPO, SLC66A3, FNDC8, MED18,
CDC23, HRAS, GRK4, IL12A, RTL10, TLE1, SRSF9, BNIP3, FBXW4P1, UBR4, CHRM5, ZSCAN32, ST3GAL2, CCT8L2, CASP8, PGC, TP53BP1, KIF20B, EXOG, STXBP2, ZNF280B, EEF1A1, RPLP1, CDKN2A-AS1, SLITRK2,
EVPL, MSRB2, CEP135, PDE6G, TNFRSF21, FLJ11710, KCTD2, MAPK1IP1L, SBNO1, CDC25A, CSF2, SURF2, RPL23AP53, EIF5, NPHS2, RPLP0, THPO, NFYA, RPS2P45, TAP2, NAA40, PACS1, SLC4A1AP, CNTN6, MSI1

Gene set: MAP2K4 knockdown 96h HT29
